Gene set: Bestatin (hydrochloride)_HS-578T
Species: Homo sapiens
Database: Harmonizome dataset Tahoe Therapeutics Tahoe 100M Perturbation Atlas
Description: Bestatin (hydrochloride) perturbation in HS-578T cell line (Tahoe Therapeutics)
Set type: drug perturbation
Association: gene-drug perturbation associations by differential expression of gene following drug perturbation
Measurement: gene expression by RNA-seq

Increased expression (100):
FN1, IGFBP3, COL6A3, MYH9, HSP90AB1, VEGFA, PLOD2, LDHA, ITGA2, VCAN, PSD3, PABPC1, PLEC, FNDC3B, FAT1, ARRDC3, CANX, GBE1, SOD2, CD44, NPM1, PHLDA1, FBN1, NKAIN3, ST3GAL1,
HIVEP2, IL6ST, IL6, COL5A1, ASPH, TPM4, PPP1R15A, DOCK5, APP, SEMA5A, AXL, SMAD3, WWTR1, HMGA2, MACF1, EDIL3, EEF2, YEATS2, PALM2AKAP2, GRB10, SAMD9, NRP1, LTBP1, MSN, NAV2,
ITGB1, RIGI, TNS1, RND3, VMP1, NAV1, CLIC4, TNIP1, AHNAK, JARID2, NFE2L1, STC1, SDC4, GLIS3, NOTCH2, CALR, ANO6, COL4A1, MX2, MAGI2, CXCL8, ERRFI1, FAM20C, GFPT2, SFTPA2,
LAMC1, NR3C1, HAS2, MCL1, INHBA, KLF7, CSDE1, LOXL2, DNAJC5, STC2, SIPA1L1, TLN1, COL7A1, ANKH, ZBTB20, HYOU1, CCND1, ZNF148, TPM3, SON, LAMB1, DPYD, FTH1, LIMA1, FOXP1

Decreased expression (100):
VIM, HSPA5, GAPDH, COL1A1, TMSB10, MT2A, HSP90B1, RPL35A, IER3, RPS8, NDRG1, TPT1, FTL, TMEM158, PTMA, COL1A2, RPS6, CADM1, TM4SF1, RPLP2, RPL11, TRIO, TIMP3, HLA-B, ACTG1,
RPS24, RPL28, RPL34, WSB1, GNAS, EIF1, S100A9, MTDH, RPL37A, RPL26, RPS25, RPLP1, RPS20, UQCRB, RPL9, RRBP1, LGALS1, ERO1A, P4HA2, TOP2A, RPS13, KPNB1, CAVIN1, RAB1A, RPS21,
LMAN1, ANXA2, S100A10, SLC25A37, RPL38, ELL2, RPL23, RPS3, RPL30, ANKHD1, RPL12, ANKRD28, HP1BP3, RAB6A, RPL31, NALF1, RPS29, MARCHF6, FAM162A, VDAC1, ADM, SERPINE1, RPS16, ZNF292, RPL37,
RICTOR, RPS12, RPS23, YWHAB, RPL8, DSTN, TMEM41B, NPEPPS, RPL36, GNB1, RPS11, RPS14, RPS10, RPS19, HILPDA, SEC61G, LOX, COX4I1, QKI, ARFGAP3, KDM3A, PTP4A2, TMED9, TGFB1, RACK1
